Gene set: CD70
Species: Homo sapiens
Database: Harmonizome dataset LINCS L1000 CMAP CRISPR Knockout Consensus Signatures
Description: CD70 molecule. The protein encoded by this gene is a cytokine that belongs to the tumor necrosis factor (TNF) ligand family. This cytokine is a ligand for TNFRSF27/CD27. It is a surface antigen on activated, but not on resting, T and B lymphocytes. It induces proliferation of costimulated T cells, enhances the generation of cytolytic T cells, and contributes to T cell activation. This cytokine is also reported to play a role in regulating B-cell activation, cytotoxic function of natural killer cells, and immunoglobulin sythesis. [provided by RefSeq, Jul 2008] (NCBI Entrez Gene Database, 970)
Link: https://ncbi.nlm.nih.gov/gene/970
Set type: gene perturbation
Association: gene-gene associations by differential expression of gene A following perturbation of gene B
Measurement: gene expression by L1000 assay

Increased expression (249):
SSBP2, NUDT9, IFIT1, IFI27, ADO, S100A10, ISG15, CA2, SPINK2, AKAP8, GNAS, XIC, PLAAT3, HOXC6, CRIP1, WASHC4, SPRED2, XPO7, BST2, MX1, RFTN1, IFI44L, IFI44, TNFRSF10B, HERC5,
SPINK1, SCGB2A2, TAGLN2, IL13RA2, DEFB1, RET, CXCL10, TNFAIP3, KRT7, ADA, RBM34, VPS72, GCH1, EHHADH, HOXB7, MAGEA3, SNX7, EFHD1, IFIT3, ALDH7A1, MAGEA1, GALNT7, PBX3, LGALS3, EIF2S3,
KRT14, RSAD2, PTHLH, HSPA1A, MAGEA12, DEPP1, RAB11FIP1, PPA1, ADAMTS5, GSTP1, HSPB8, HMOX1, AMDHD2, PHF11, IRF7, TAP1, KRT18, BSG, HSP90AA1, RBMS1, MFAP5, LIMA1, DEPTOR, ISG20, RHCG,
G0S2, HACD2, SRSF5, CTTN, TUFT1, SLC27A6, IFIH1, SYCP2, EEF1A2, TMPRSS4, NEAT1, GULP1, IFI6, THBS2, LRRFIP1, SC5D, MMP10, KLF6, PXDN, DHRS2, SLC1A1, PCSK5, LY6D, IDS, S100A14,
CRYAB, RIGI, MICB, FADS3, MMP2, LAMC2, ZNF22, TAX1BP3, DNTT, CHEK1, CXCR4, PDGFRL, CDV3, NRBF2, MAL, CYB5R2, TRIM22, HOPX, HERC6, ATF3, ANXA5, UBE2H, IL32, ADGRG2, MRPL18,
IFI16, POLR2D, PRDX1, OAS1, GOLGA8A, RAB9A, MREG, FGG, POPDC3, ATP6V1D, CASP7, SNAPC1, PODXL, NFKBIA, ST14, NCOA3, ABLIM1, FOXG1, PDZK1, AICDA, DUSP10, CEBPA, TRIB3, CREM, FNBP1,
STAT1, BPGM, CDKN1A, PSMB8, APOA1, TIPARP, LOXL1, SP110, EGR2, FABP5, CTSV, RRAGD, IFI30, ANO1, DSE, HSPA4L, CD99, B3GALNT1, TDRD7, CBFB, PABPC3, SORL1, CLTB, SPRR3, KRT8,
LGALS1, UCHL1, FZD2, EFNA1, GOLM1, CTSE, TWIST1, JAM2, PROM1, UTP3, SNX3, MIR22HG, TFPI2, FA2H, CD81, ADIPOR2, PRSS3, STIP1, CALCOCO2, CTSZ, GPR37, NXT2, JPT1, PRR13, AKAP11,
SS18, TMEM100, ERLIN1, EIF2S2, RRAGC, TRIM58, LAMB3, BCAT1, MSX1, VCPKMT, GSPT2, FLT3, PHYH, FZD5, PSMB9, AREG, MCL1, ORC1, RAP1B, MAP3K7CL, GPC3, IFI35, CPT1A, NFE2, HPS5,
NSA2, NPR3, MEOX2, MEN1, LPIN1, RAP2C, CRK, H2AC6, KRT19, AHSA1, PSAP, STK26, FOXD1, AURKB, NAALAD2, LPIN2, PPP3CC, CDC20, NPC1, EDN3, MPHOSPH6, SERTAD2, FSTL1, CSNK1A1

Decreased expression (248):
TRIB2 BMP4 RRAGA TXLNA TPSAB1 RPS4Y1 S100P THBS1 TSPAN7 PTPRN2 FAM171A1 BASP1 A2M WFDC1 SERPINA1 SERPINF1 RNASE1 S100A8 NR2F2 CASP10 PRG2 LPAR6 TSPAN4 FPR1 PTGS2
SORBS2 HLA-DQA1 HBB KDM5D CST7 TGFB1I1 GPX2 FCGBP JAG1 HSD11B2 TIMP3 NFATC3 PLK1 S100A9 MAMLD1 ALDH1A1 HSPB1 RNASE6 RARRES1 AGTR1 CD48 PYCARD BCL2A1 OPHN1 TGFA
COG7 CHKB ACP3 CDC42EP3 LXN FRZB COLEC12 DEFA4 P2RY13 DNASE1L3 ADGRF5 LCN2 PIR DHCR24 SELENBP1 NELL2 DNAJA3 PID1 JCHAIN STEAP1 RGS1 OLFM4 HPGDS CNN3 RNF144A
MSMB PTCH1 CYP51A1 EFNB2 BPI LYZ MARCKS CD320 TMEM158 IL33 FCGR3B RNPS1 ALOX5 GIMAP4 GIMAP6 RNF43 LGALS13 FCGR2B NME4 FSCN1 CCNA1 PLPP1 LRP8 IGFBP4 SCD5
ZC3H4 MNDA FCN1 HSPG2 PLIN2 PLN CITED2 SLC44A4 SDC3 GCLC MRTFB RELN ABHD6 MANSC1 JAG2 RTN1 SRGN MAOA EIF1AY IGFBP5 GPR65 CXCL1 COL6A3 TNFSF10 CPA3
SLAMF7 ADCY9 FCGR2A NT5DC2 PARM1 ID4 STOML2 GNE ZNF274 CSGALNACT1 TBC1D9 CTSH AHR CLEC5A EPCAM CD93 H1-10 MARCKSL1 SORD PRKDC AGPAT1 WDR7 CLC NFIB DLK1
NELL1 EPHX1 UNC13B DYSF FGR LYN NBL1 CCR5 CTNNB1 CD177 CBX7 VEGFA IL18RAP ADORA2B FST KCNJ2 TARP DYNLL1 SAMSN1 TIMM17B GNG10 IL10RA ITGA8 TLR1 LBH
GRIA2 MAF GNG4 SERPINE2 SLCO1B3 VWF HDC PDE9A SORBS1 CYTIP FAIM CRMP1 TGFBR2 CD38 ERI2 PALM TSPO CDH1 ALDH3A1 CES3 GZMA TCN1 FLOT2 CTDSPL GIMAP5
KLK3 AKR1C1 EPX FADS1 PTPRD GPR18 NOX1 TSC2 PPP1R10 DES ECI1 S100A12 SLC37A4 KCNMB1 MS4A4A CFI XCL1 ITIH2 CELSR1 APOC1 PADI2 NEDD9 NMRK1 PGAP4 RAB27A
ASXL2 FKBP9 CLEC7A ZBTB20 PTK2 KPNA6 C3 C5AR1 PPP1R17 DCXR PRRC2A NKG7 CD300A BRD3 CRLF1 ATP10B CEACAM1 TYROBP HLA-DOB TMT1A CCN2 CSF2RB KLRB1
